# CRCGN014_HEPG2_24H:J01

Organism: Homo sapiens
Source: Harmonizome dataset Carcinogenome Chemical Perturbation Carcinogenicity Signatures
Set type: small molecule perturbation
Association: gene-small molecule perturbation associations by differential expression of gene following small molecule perturbation
Measurement: gene expression by L1000 assay

p-cresidine 38.8 um perturbation at 24 h in HEPG2 (Carcinogenome)

Increased expression (59):
P4HTM, CXCL2, ADGRE5, KLHL21, SQOR, EGF, E2F2, SUV39H1, CYCS, ADRB2, C2CD2, MAP7, IKZF1, PPARG, VAV3, CGRRF1, TIMM17B, ABHD6, TIAM1, PRKCH, DYRK3, SRC, CHN1, SATB1, VPS28,
CHMP6, GPATCH8, SEC61A1, CD40, EFHD2, SLC4A1, CXCL5, IKBKE, TRAM2, PRR15L, TPD52L2, NAALADL1, ENOPH1, STIMATE, PDLIM1, COX8A, IQGAP1, MUL1, HDAC2, RPS26, YIF1A, DIO3, SLC31A2, CHEK2, SNX17,
RBM47, GPER1, CXCL1, NCSTN, PARP1, FLT3, SLC28A3, PLOD3, COL6A3

Decreased expression (50):
- DNM1L (dynamin 1L)
- KDM3A (lysine demethylase 3A)
- HSD17B11 (hydroxysteroid 17-beta dehydrogenase 11)
- THAP11 (THAP domain containing 11)
- NGRN (neugrin, neurite outgrowth associated)
- COG2 (component of oligomeric golgi complex 2)
- SLC5A6 (solute carrier family 5 member 6)
- ST6GALNAC2 (ST6 N-acetylgalactosaminide alpha-2,6-sialyltransferase 2)
- CD320 (CD320 molecule)
- LDHD (lactate dehydrogenase D)
- MRPS2 (mitochondrial ribosomal protein S2)
- TRIB3 (tribbles pseudokinase 3)
- NIPSNAP1 (nipsnap homolog 1)
- ILK (integrin linked kinase)
- ITFG1 (integrin alpha FG-GAP repeat containing 1)
- IARS2 (isoleucyl-tRNA synthetase 2, mitochondrial)
- IDH1 (isocitrate dehydrogenase (NADP(+)) 1)
- CRK (CRK proto-oncogene, adaptor protein)
- MTA1 (metastasis associated 1)
- SNX11 (sorting nexin 11)
- EDEM1 (ER degradation enhancing alpha-mannosidase like protein 1)
- PCNA (proliferating cell nuclear antigen)
- CLNS1A (chloride nucleotide-sensitive channel 1A)
- HIF1A (hypoxia inducible factor 1 subunit alpha)
- HMGCS1 (3-hydroxy-3-methylglutaryl-CoA synthase 1)
- AREL1 (apoptosis resistant E3 ubiquitin protein ligase 1)
- PECR (peroxisomal trans-2-enoyl-CoA reductase)
- FKBP4 (FKBP prolyl isomerase 4)
- EIF5 (eukaryotic translation initiation factor 5)
- FOS (Fos proto-oncogene, AP-1 transcription factor subunit)
- CHIC2 (cysteine rich hydrophobic domain 2)
- IL1RAP (interleukin 1 receptor accessory protein)
- TRAF5 (TNF receptor associated factor 5)
- SLC26A6 (solute carrier family 26 member 6)
- CCNH (cyclin H)
- NOL8 (nucleolar protein 8)
- HMG20B (high mobility group 20B)
- CUX2 (cut like homeobox 2)
- GNAS (GNAS complex locus)
- NCF4 (neutrophil cytosolic factor 4)
- ADI1 (acireductone dioxygenase 1)
- GCC2 (GRIP and coiled-coil domain containing 2)
- PHACTR1 (phosphatase and actin regulator 1)
- MLF2 (myeloid leukemia factor 2)
- ALDH7A1 (aldehyde dehydrogenase 7 family member A1)
- LOC102724560 (cystathionine beta-synthase like)
- PTGS2 (prostaglandin-endoperoxide synthase 2)
- SUGCT (succinyl-CoA:glutarate-CoA transferase)
- CENPU (centromere protein U)
- H2BC5 (H2B clustered histone 5)
